BRD-K57080016_selumetinib_SKBR3_3_h_0.04_um
Homo sapiens, Harmonizome dataset LINCS L1000 CMAP Signatures of Differentially Expressed Genes for Small Molecules

Set type: small molecule perturbation
Association: gene-small molecule associations by differential expression of gene following small molecule perturbation
Measurement: gene expression by L1000 assay

Increased expression (33):
1060P11.3 ADM AKR1C1 AKR1C2 CA2 CD36 CENPU CORO1C DAPK1 DST GREM1 GULP1 HBB HBD HOMER3 KYNU MMP1 NNMT NQO1 NQO2 NRGN NXN PCLAF PIR PLK2
PROM1 SCGB1D2 SCGB2A1 SCGB2A2 SFRP1 SNAP25 TAGLN2 TWF1

Decreased expression (24):
- CANT1 (calcium activated nucleotidase 1)
- CERS6 (ceramide synthase 6)
- COCH (cochlin)
- DHRS2 (dehydrogenase/reductase 2)
- EFNB2 (ephrin B2)
- FAS (Fas cell surface death receptor)
- FBN2 (fibrillin 2)
- FST (follistatin)
- FSTL1 (follistatin like 1)
- IGKV1-5 (immunoglobulin kappa variable 1-5)
- JAM3 (junctional adhesion molecule 3)
- KRT19 (keratin 19)
- LGALS3BP (galectin 3 binding protein)
- LGALS4 (galectin 4)
- PDGFD (platelet derived growth factor D)
- PLPP3 (phospholipid phosphatase 3)
- PRKCA (protein kinase C alpha)
- PTCH1 (patched 1)
- SEL1L3 (SEL1L family member 3)
- SIRT3 (sirtuin 3)
- TBX2 (T-box transcription factor 2)
- TLE1 (TLE family member 1, transcriptional corepressor)
- UGT2B17 (UDP glucuronosyltransferase family 2 member B17)
- WLS (Wnt ligand secretion mediator)
